Mebendazole_SW 1271
Homo sapiens, Harmonizome dataset Tahoe Therapeutics Tahoe 100M Perturbation Atlas

Mebendazole perturbation in SW 1271 cell line (Tahoe Therapeutics)

Set type: drug perturbation
Association: gene-drug perturbation associations by differential expression of gene following drug perturbation
Measurement: gene expression by RNA-seq

Increased expression (100):
GAPDH, FTH1, VIM, PTMA, TMSB10, EEF2, IGFBP3, HSP90AA1, HSP90B1, MT2A, NDRG1, PABPC1, ACTG1, HSP90AB1, TPI1, ANXA2, HSPA8, TM4SF1, PKM, TPM4, RPL19, HSPA9, RPLP1, RPL23, POTEF,
CALR, SDC4, RPS3, BASP1, RPL7A, RPL35A, MCL1, RPL4, ADM, RPL12, BHLHE40, SETD5, FUS, LOC112694756, RACK1, MYH9, HNRNPU, ENO2, EIF1, RPS19, NPM1, RPL9, CALU, HNRNPA2B1, IER3,
SF3B1, RPS17, CEP250, YBX1, YBX3, NAMPT, HOOK2, TPT1, P4HB, EGR1, EIF2S2, FXR1, RPL32, POLR2A, CXCL8, RPS14, PCBP2, ANKRD11, NACA, HSPA5, ZC3H13, RSF1, AHNAK, GNAS, GBE1,
GARS1, RPS6, LDHA, APP, HNRNPA3, ANXA1, GFPT1, RPS8, RPS12, RPL37A, FAM13A, PPP1R15A, DDIT4, SEPTIN2, TMED9, HILPDA, ALKBH5, RPL26, EIF4A1, ITGB1, PDE8A, RBM25, KMT2E, RPLP0, YWHAE

Decreased expression (100):
- SMYD3 (SET and MYND domain containing 3)
- DST (dystonin)
- PDE4D (phosphodiesterase 4D)
- SLC38A2 (solute carrier family 38 member 2)
- IMMP2L (inner mitochondrial membrane peptidase subunit 2)
- UACA (uveal autoantigen with coiled-coil domains and ankyrin repeats)
- TAS2R14 (taste 2 receptor member 14)
- CENPF (centromere protein F)
- MBD5 (methyl-CpG binding domain protein 5)
- FBXL7 (F-box and leucine rich repeat protein 7)
- ANO6 (anoctamin 6)
- ZBTB20 (zinc finger and BTB domain containing 20)
- MRE11 (MRE11 double strand break repair nuclease)
- ANKRD28 (ankyrin repeat domain 28)
- PHF20 (PHD finger protein 20)
- SCAPER (S-phase cyclin A associated protein in the ER)
- BCAS3 (BCAS3 microtubule associated cell migration factor)
- NAV2 (neuron navigator 2)
- SERPINE2 (serpin family E member 2)
- MACF1 (microtubule actin crosslinking factor 1)
- ANKIB1 (ankyrin repeat and IBR domain containing 1)
- NF1 (neurofibromin 1)
- FBXL17 (F-box and leucine rich repeat protein 17)
- SSH2 (slingshot protein phosphatase 2)
- SCLT1 (sodium channel and clathrin linker 1)
- PICALM (phosphatidylinositol binding clathrin assembly protein)
- NCEH1 (neutral cholesterol ester hydrolase 1)
- EXOC4 (exocyst complex component 4)
- ARL15 (ARF like GTPase 15)
- ZSWIM6 (zinc finger SWIM-type containing 6)
- NFE2L2 (NFE2 like bZIP transcription factor 2)
- PDCD6IP (programmed cell death 6 interacting protein)
- NALCN (sodium leak channel, non-selective)
- GOLGB1 (golgin B1)
- NBEAL1 (neurobeachin like 1)
- IGF2BP3 (insulin like growth factor 2 mRNA binding protein 3)
- CENPP (centromere protein P)
- RB1CC1 (RB1 inducible coiled-coil 1)
- NKTR (natural killer cell triggering receptor)
- BCAR3 (BCAR3 adaptor protein, NSP family member)
- CHD1 (chromodomain helicase DNA binding protein 1)
- MBNL1 (muscleblind like splicing regulator 1)
- NFAT5 (nuclear factor of activated T cells 5)
- UTRN (utrophin)
- STAU2 (staufen double-stranded RNA binding protein 2)
- TMTC2 (transmembrane O-mannosyltransferase targeting cadherins 2)
- ARHGEF28 (Rho guanine nucleotide exchange factor 28)
- DENND4A (DENN domain containing 4A)
- BABAM2 (BRISC and BRCA1 A complex member 2)
- OSMR (oncostatin M receptor)
- VPS13A (vacuolar protein sorting 13 homolog A)
- CKAP2 (cytoskeleton associated protein 2)
- METTL15 (methyltransferase 15, mitochondrial 12S rRNA N4-cytidine)
- SAMD4A (sterile alpha motif domain containing 4A)
- ADGRG6 (adhesion G protein-coupled receptor G6)
- UBE2H (ubiquitin conjugating enzyme E2 H)
- CLIP1 (CAP-Gly domain containing linker protein 1)
- ATP9B (ATPase phospholipid transporting 9B)
- RDX (radixin)
- MAN2A1 (mannosidase alpha class 2A member 1)
- OSBPL6 (oxysterol binding protein like 6)
- CCDC91 (coiled-coil domain containing 91)
- ZBTB38 (zinc finger and BTB domain containing 38)
- MDGA2 (MAM domain containing glycosylphosphatidylinositol anchor 2)
- DCBLD2 (discoidin, CUB and LCCL domain containing 2)
- SLC4A7 (solute carrier family 4 member 7)
- GOLT1B (golgi transport 1B)
- AP3B1 (adaptor related protein complex 3 subunit beta 1)
- BOD1L1 (biorientation of chromosomes in cell division 1 like 1)
- LRRC49 (leucine rich repeat containing 49)
- ATM (ATM serine/threonine kinase)
- N4BP2L2 (NEDD4 binding protein 2 like 2)
- EML4 (EMAP like 4)
- STARD4 (StAR related lipid transfer domain containing 4)
- PRKCA (protein kinase C alpha)
- EFNA5 (ephrin A5)
- LRPPRC (leucine rich pentatricopeptide repeat containing)
- DGKH (diacylglycerol kinase eta)
- VCL (vinculin)
- NIPBL (NIPBL cohesin loading factor)
- ATF7IP (activating transcription factor 7 interacting protein)
- APOLD1 (apolipoprotein L domain containing 1)
- IRAK2 (interleukin 1 receptor associated kinase 2)
- TBC1D5 (TBC1 domain family member 5)
- CASP8AP2 (caspase 8 associated protein 2)
- WDPCP (WD repeat containing planar cell polarity effector)
- USP34 (ubiquitin specific peptidase 34)
- USP53 (ubiquitin specific peptidase 53)
- TEAD1 (TEA domain transcription factor 1)
- NRDC (nardilysin convertase)
- EHBP1 (EH domain binding protein 1)
- ASPM (assembly factor for spindle microtubules)
- RFX7 (regulatory factor X7)
- NSMCE2 (NSE2 SUMO ligase component of SMC5/6 complex)
- ATG10 (autophagy related 10)
- VPS13D (vacuolar protein sorting 13 homolog D)
- ETNK1 (ethanolamine kinase 1)
- CDKAL1 (CDKAL1 threonylcarbamoyladenosine tRNA methylthiotransferase)
- NFX1 (nuclear transcription factor, X-box binding 1)
- RSU1 (Ras suppressor protein 1)
